Screen: Cell-essential genes in DLD-1
Species: Homo sapiens
Database: BioGRID ORCS
Description: To identify gene hits at an FDR < 0.05, ORCS estimated FDRs for the CERES Avana dataset using customized gold-standard positive and negative sets of genes. The custom positive set included genes essential in at least 90% of cell lines in both the CERES Avana dataset (PMID:29083409) and the 10 lines included in Bertomeu et al. (PMID:29038160). The custom negative set included genes essential in zero cell lines from one of the two datasets and in <=10% of the other dataset.
Cells: DLD-1 (Colonic Adenocarcinoma Cell Line)
Setup: Timecourse, 21 Days
Phenotype: cell proliferation
Library: Avana (CRISPRn, knockout, Cas9)
Format: Pool, negative selection
Genes scored: 17670
Analysis: CERES
Hit criterion: Score.2 (FDR) < 0.05
Study: Meyers RM (2017), PMID 29083409

Hits (2292):
SNRPD1, PSMB3, PSMD7, RPL12, CDC123, POLR2L, GINS2, DHX37, NIP7, TBC1D3C, RPS20, POLR3A, SS18L2, CCT3, RUVBL1, GUK1, POLR1C, CDC45, ESPL1, SARS1, SNRNP200, RAN, DBR1, PSMD14, RPS11,
EEF2, VPS25, PSMA1, POLR2B, BUB3, LSM2, PSMA6, RPL23, CLNS1A, CDCA8, ATP6V1F, SNRPF, ANAPC11, TRMT112, KIF11, ANKLE2, YARS1, URB1, UTP4, BIRC5, YARS2, AARS1, DPAGT1, YRDC, MTREX,
EIF2S1, AIRIM, CDC5L, POLR3K, HSPA9, DDX49, MYC, RPL18, SNRPE, MASTL, PSMA5, OSGEP, TBC1D3H, INTS11, RPP21, ATP6V0C, KPNB1, LUC7L3, KARS1, RBM22, RNGTT, SMU1, COPA, CPSF1, RACK1,
DDB1, RPL37, ETF1, DTYMK, SRSF3, MAK16, WDR55, PSMA3, POLR3B, LYRM4, PRPF8, SLC39A7, PRPF19, WDR43, CHAF1B, SOD1, CDC27, RFC3, PSMA2, PUF60, MARS2, PSMB4, SYS1, SF3A1, SNRPB,
ATP6V1G1, MRPL21, TARS1, PPWD1, DNAJC17, POLD3, RPS29, NEDD8, WDR82, PHF5A, U2AF1, POLR2E, NCBP2, NHLRC2, RPA1, UTP15, NFS1, RBM8A, POLR3H, MED11, EIF3CL, CDK1, ALDOA, MED30, PDRG1,
RFC2, NOP2, POLR2J, NARS1, FARSB, SNAPC5, CIAO1, TOP2A, NUP43, RUVBL2, ATP6V1B2, XAB2, WDR75, POLR3F, RPL11, DUT, EIF3B, RPL5, CENPN, SF3B3, RPS16, RPL10A, POLE, VCP, ZPR1,
TUBGCP2, XRCC6, RPL4, RPL27, ERH, TAF6, TIMM10, TRNT1, ATP1A1, UBTF, SRSF2, UBE2M, PCBP2, TSR1, PSMB5, RRM2, BRF2, POP5, SAE1, IMP4, RSL24D1, CIAO3, EMC3, EIF3A, PSMA7,
SPOUT1, EIF1AD, RNPC3, PCNA, RPS6, SF3B4, GINS1, TXNL4A, BUD23, RRP12, NCAPG, DHX8, PSMD4, DYNC1I2, BUB1B, BUD31, PFDN2, SDE2, COPS5, EIF3I, METTL16, SF1, ZBTB11, PSMB6, TBCB,
PDCD11, SUPV3L1, COPS3, MED8, PRC1, WEE1, PRELID1, TOP3A, RPL8, SPC24, DTL, PRPF31, EXOSC2, TANGO6, NEDD1, THOC7, RRM1, BRIX1, CTCF, SF3A2, WDR18, SF3B5, PMPCA, LONP1, PAFAH1B1,
ISCU, THAP1, MIS18A, POLR2A, HNRNPC, DNAJC9, DNM2, WDR74, HNRNPH1, NUDT21, NMD3, SMC2, IARS1, DDX41, RPS15A, XRN2, TRAPPC3, RPL14, TRIAP1, CDC16, PSMD6, MRPS5, GTPBP4, VMA22, CENATAC,
ZNHIT2, HARS1, PSMC5, SRP54, DNM1L, RBM14, NOP56, SNRNP35, WBP11, UBL5, CWC22, SUPT5H, CSNK2B, POLR2I, NUP93, TXN, TNPO3, GGPS1, CDAN1, LTO1, CHMP2A, NOL10, TFRC, SCFD1, POLE2,
MTBP, HNRNPM, FNTB, SNRPA1, RTCB, AURKB, CRCP, PRPF6, RPS9, NLE1, CDC7, SNW1, SRBD1, NUP205, SNRPD2, ATP6V0B, SPC25, ALG2, TIMELESS, CCT2, DHODH, EIF2B3, RPL19, SBNO1, PRPF38B,
PSMD3, INTS3, SAP30BP, ATP2A2, TAMM41, TCP1, RCC1, RPS17, SBDS, ALG11, PGD, COPB2, CDK7, NELFB, CLTC, HEATR1, CPSF4, FBL, GPN2, ARIH1, PMPCB, ANAPC2, WDR77, XPO1, PSMG4,
SNRPC, CDT1, NCAPD3, SYF2, RPS24, ISY1, CPSF2, COPS6, CCT5, GSPT1, SEC61A1, CSTF1, RRS1, PIK3C3, TAF1C, TPI1, RABGGTA, ADSL, MCM5, AFG3L2, CLP1, SUPT6H, ZMAT2, RPA3, CRNKL1,
DDX56, SLU7, PRELID3B, NIFK, NDC80, GPN1, ELP6, BMS1, CDC23, FARS2, COPB1, NRDE2, ROMO1, KIN, RBM25, TINF2, NUTF2, CHMP6, RPN1, TONSL, PSMC3, CKAP5, RPL24, NSA2, RPL9,
TUT1, TARDBP, PSMA4, MNAT1, NDOR1, FBXO5, DDX47, RPL37A, INTS9, RPLP0, NVL, RCL1, GMPS, MMS22L, TRAPPC1, MRPS23, SF3B1, EIF5, LRR1, CDIPT, DONSON, SEC13, CHEK1, TUBGCP5, RPLP2,
SNAPC3, MRPL53, NUP85, SLC7A6OS, UBA2, GNB1L, SSU72, NOP10, PAK1IP1, NUF2, SMC4, SNAPC1, PRPF38A, GTF2B, ACTR6, PELP1, CCNA2, RPAIN, GPN3, U2AF2, TOMM22, USP5, MDN1, SRFBP1, DDX55,
PRMT1, ECT2, WARS1, PWP2, ELOB, SCAP, ELP3, ORC6, WDR12, MRPL18, PCID2, TMA16, TUBG1, RPS19, RPP40, BRF1, CENPW, IMP3, PMF1, RPS13, MIS18BP1, POLR2D, COPE, UPF1, ILF3,
SRSF7, HYOU1, POLR1A, NOL9, ELP5, CCT4, ELP1, SSRP1, EXOSC8, NOP9, NOL6, DDX21, MTPAP, DHDDS, RPL35, YKT6, DYNC1H1, MARS1, UBR4, USP36, LSM7, TRAIP, SFPQ, YJU2, SNRNP25,
SRP14, RBM39, COASY, EIF4A3, POLR2K, PLK1, QARS1, PSMB2, COPG1, CTPS1, EPRS1, EXOSC6, PELO, NOP16, PCF11, PSMD13, RPL7, TTC27, SNRPG, WDR7, PHB1, CYC1, DARS1, SNAPC2, LSM8,
HARS2, ATP5F1B, MVK, RAE1, CDK9, DHX33, MRPL33, NOP58, HSPA5, RPS3, POLA2, RPS23, BRD4, NAA50, NUP133, TAF7, MCM7, ARCN1, TFB2M, POLR2F, GNL2, UTP20, CDC37, DCTN5, ATP6V1A,
KANSL3, CHAF1A, MRPL10, HAUS1, METTL1, EXOSC4, PRIM1, POLR2C, FAU, MRPS21, RRN3, RMP64, PPP2R1A, ATP5ME, RABGGTB, CRLS1, RPL32, MMS19, DYNLRB1, AHCTF1, RPAP1, DHX15, MCM4, TFAM, PWP1,
LETM1, MCM2, RPS18, WDR5, CHD4, DDX54, DAD1, ARMC7, ZMAT5, RACGAP1, ERCC2, EMC7, EIF3E, TRRAP, CMPK1, DOHH, DDX42, CNOT3, TKT, SF3B2, MTOR, MOCS3, CENPK, GPS1, NSMCE1,
PAM16, SCD, EIF2B1, PPP6C, GTF2E1, HDAC3, NAA15, RBM48, ARL2, GEMIN5, DMAP1, FDXR, INTS4, UTP3, IARS2, CTNNBL1, PSMG1, MRPL12, BYSL, TTK, HNRNPK, NOC3L, BANP, CCT8, DDX51,
SNRNP70, RPS28, TIMM13, TPX2, RPL18A, ACTL6A, ABCE1, UROD, NAT10, EXOSC5, RPTOR, RPL3, CSE1L, KRI1, GTF3A, RFT1, EIF5A, GET3, EIF4A1, SENP6, PPP1R10, RNMT, ECD, RBBP8, SMG1,
NOC4L, INTS1, PPP4C, ZNF207, TOMM40, POLD1, SRSF11, ADAT2, GEMIN6, CHCHD4, CCND1, GAPDH, LARS2, MRPL16, TRAPPC11, IK, RBM17, GARS1, AP2M1, ACTR8, URM1, PCBP1, SARS2, SNU13, YJU2B,
METTL14, POLR1B, GTF2H4, RPS5, BCL2L1, AFG2B, RPE, NMT1, PPP1R8, RPL27A, PPIE, EARS2, RPS25, PGS1, RPS3A, H2BC11, EFTUD2, CDC6, VARS2, PABPN1, WDR3, RPAP3, WDR73, TMED7, PPA1,
PSMG3, SDHD, SMC3, RPF1, MRPL43, CDC20, CMTR1, HNRNPU, RPA2, H3C15, FCF1, NACA, NOP14, MAGOH, NAE1, NSF, MSTO1, FIP1L1, NDUFAB1, CHORDC1, EMC1, DDX10, SMG6, KAT8, MRE11,
GTF2A2, NHP2, RTF2, CIAO2B, PFN1, PAF1, MAT2A, TRPM7, PPP1R2, RFC5, AAMP, SEH1L, PFDN6, TARS2, SNF8, RPS12, RAD21, SDHB, SASS6, RPS27A, IPO13, SHQ1, PKM, BOP1, UFD1,
RAD51, SMN2, TPR, INCENP, WDR24, PRMT5, CARS1, RPL31, GINS4, ELAC2, EXOSC10, EIF3D, NCAPG2, NPLOC4, HAUS5, TUBGCP4, PPAT, VPS28, MRPS14, KCMF1, DDX18, PPP1R15B, HSPD1, PLK4, CIAPIN1,
DPH3, ENO1, CFAP298, NUS1, TRAPPC4, RBBP5, HSPE1, SNAPC4, PHB2, EIF2B2, AP2S1, KRAS, COX6C, COQ4, MRPS24, SNAP23, TBCC, RPL7A, ANAPC1, GOSR2, TTI1, TRAPPC8, HINFP, MED4, NSMCE3,
NCBP1, TBCD, COX7C, DNAJC11, COA7, MRPL20, RPF2, KRR1, EIF4E, LARS1, MED17, PAXBP1, UQCRC2, WDHD1, LSM4, TOMM20, EIF3M, PPP1R7, SYMPK, RAD51D, VARS1, UBE2I, ELL, MRPL14, BCS1L,
RPL26, MRPL34, RARS2, PES1, MEPCE, RANGAP1, PRPF4, ATP6V1E1, MRPL15, CAPZB, RPL13, NOB1, RPL17, SMARCB1, RSL1D1, MRPS6, MCM6, PSMG2, UTP18, IMPDH2, RFK, SNIP1, TSG101, NXF1, AURKA,
PRORP, EIF3G, NBAS, MRPL4, C9orf78, AARS2, UBE2L3, PPAN, AHCY, CUL1, COPZ1, CACTIN, FDPS, CTU2, DHPS, TICRR, RPS8, RPIA, THOC3, DHFR, PSMD1, TBCA, ALG1, CINP, RIOK2,
PTPMT1, TRMT5, ZNHIT3, ZC3H8, MRPS11, ATIC, NFYC, MYBL2, SAMM50, UPF2, POLR1F, STX18, NUP214, TWNK, LSG1, HSCB, PTPN23, CHERP, MRPL57, MRPS16, SRSF1, RAB10, SOD2, VHL, NPAT,
ANKRD49, PAICS, RMI1, POLR2G, WNK1, PYROXD1, MRPS35, POLR2H, TSEN2, SAP18, PSMD11, KIF23, NUP88, RBBP4, FAF2, CYCS, NUCLEOLIN, HEMK2, GINS3, KTI12, SF3A3, MRPS7, CFL1, ZC3H18, MVD,
METTL3, COPS4, SNRNP27, SKP1, TAF5, SRRM1, RNPS1, DRAP1, VIRMA, MRPS22, BANF1, CDC40, SEM1, POLR1E, PDAP1, BUD13, FMC1-LUC7L2, PSMC1, MRPL39, LSM3, SART3, POLRMT, TMX2, FOXD4, UBA3,
UXS1, PI4KA, ABCF1, TIMM44, ESS2, DNAJC8, IPO11, SUPT16H, MRPL49, MFAP1, AFG2A, U2SURP, GTF2A1, CTNNB1, LRPPRC, PREB, ACTB, RPS14, NCAPD2, PABPC1, TTI2, ISCA2, CCDC86, CSTF3, EEF1A1,
RPS15, MRPS34, NELFCD, FARSA, MRPL45, RAD9A, TMEM258, RPS27, INTS7, GRPEL1, MRPL35, NCAPH2, ZNF830, THAP11, PSMC6, MRTO4, CCNH, NCOA4, SRCAP, SURF6, INTS5, AK6, MED9, KRABD5, RPL36,
SART1, GFM1, NXT1, VMA12, SRP68, CPSF3, UBAP1, RAB6A, ATL2, RBBP6, CCAR1, NUBP1, ZNF574, HNRNPL, RRP15, RPL23A, RIC1, PPIL4, NRBP1, NUDC, C19orf53, SDHA, MRPS12, PPP1R11, MRPL41,
EBNA1BP2, CNOT1, SACM1L, BDP1, SSBP1, NSUN4, URB2, ILF2, TIMM23, CDC73, RIOK1, DNAJA3, POP1, POLR3E, SETD1A, SEC61G, NELFA, EXOC5, DHX9, XRCC3, MEN1, COX5A, TAF8, YEATS4, RBM28,
EMC4, SNUPN, ATP5F1D, DNLZ, HIRA, PLRG1, EIF3H, TUBGCP3, KDM2A, EP400, METAP2, TSLIG3B, SKIC8, EIF4G1, MAD2L1, PRPF40A, NAA20, MBTPS1, NOM1, ALG14, MRPL55, RPP14, TTC1, HGS, KDM8,
HYPK, CDCA5, SRP19, TAF2, DDX24, MRPL2, PLA2G10, GMPPB, INTS14, RPP30, TMED2, PFAS, DDX27, PARS2, NRF1, ANAPC4, DDOST, SUGP1, RPN2, SMG5, JAZF1, DDX11, SRP72, UQCRFS1, MYBBP1A,
RTTN, SMC6, MFN2, PPP2CA, COPS8, BORA, PSMD2, PPIL2, GBF1, MRPL32, MAD2L2, POLR1H, PNPT1, RPUSD4, MED6, BRAT1, EIF2B4, WDR70, PSMD12, XPOT, RPL38, THOC1, EXOSC3, EFL1, TTC4,
SRF, POLR3C, NUP62, SFSWAP, TBL3, ESF1, SRP9, RPL15, TIMM17A, ATP5F1C, EXOC7, TSFM, MRPL13, MRPL54, NUP160, SRRT, UQCRC1, ISG20L2, TIMM9, ATP5PB, WDR83, WDR46, CTDP1, CEBPZ, BCLAF1,
HAUS6, AQP7, PSMC2, PMVK, GRWD1, BRCA1, OIP5, RFC4, USPL1, HSPA14, DR1, DOLK, RPAP2, SLC25A26, MRPL9, UMPS, CAD, THG1L, CEP43, NAPA, RBMXL1, CCT6A, RPL6, MRPS18B, ATR,
EXOC1, TIMCC, PGAM1, XRCC2, KDSR, CLASRP, MED22, DENR, EIF6, NR2C2AP, STX5, GTF3C6, URI1, PNN, ATP5F1E, POP7, QRSL1, ACACA, SEC61B, MRGBP, PSMB1, UQCRH, PPA2, RBM19, SLC7A5,
C1QBP, TERF2, HMGCS1, PPIL1, TXNL4B, CAMLG, PKMYT1, SEC23B, RPSA, CHMP5, H2BC13, SPCS2, MCMBP, POT1, MED7, PIK3R4, MRPL46, EIF4G2, SPRTN, MED21, UTP25, PTCD3, FAM86B1, OPA1, NDC1,
DHX16, BRD2, VPS41, HSD17B12, CCDC174, TEX10, MRPL27, NOL12, LTV1, MRPS27, HSF1, XRCC5, HJURP, ST20-MTHFS, SNRNP40, CHMP3, DCPS, PCYT1A, ZRANB2, PSMB7, RTRAF, CCDC59, MTX2, MRPL36, POLD2,
VPS13D, MRPS10, TICAM2, THOC5, PTPA, TSEN54, GTF3C4, GTF3C5, TFIP11, PTCD1, NAA35, COX15, RNF4, MLST8, ZNF335, RAD54L2, SMNDC1, GAK, ELP2, OXSM, ZCRB1, EXOSC7, RCC1L, THUMPD1, CNIH4,
TIPIN, NOP53, POLG2, GNL3, MTG2, TLN1, TRAPPC5, SON, CFDP1, TSPYL5, NUP155, MRPL24, PSMC4, PHAX, ZNF492, CPSF6, SGO1, GPATCH1, TOE1, PIK3CA, BUB1, CARS2, CTR9, TAF4, LSM11,
EEF1G, COA6, MCM3AP, KLC2, MED26, GET1, SLC25A3, ACO2, XRN1, ZNG1B, RRP7A, VMP1, NOL8, CEP192, FPGS, INTS15, GFER, MRPS28, H2AZ1, SEC23A, IPO7, AQR, WDR4, INTS2, PYM1,
IFITM3, DARS2, BRCA2, DAP3, DDX46, SPDL1, RRP1, CFAP20, SIN3A, BARD1, PPCDC, DDX1, TEDC1, NDUFB6, GTF2H1, MRPS25, ATF4, GABPB1, GTF2E2, PET117, ANAPC5, GRB2, DDX5, ACIN1, SUMO2,
RPLP1, DHX35, SLC2A1, AATF, MED10, ALG1L1P, KRTAP4-2, USP39, NUDT4, COQ2, KAT5, NSRP1, KIF18A, DRG1, TIMM29, DCTN6, ZWINT, MPHOSPH10, PDCD2, VEZT, RNF20, SRPRB, UQCRB, POLR3D, CENPT,
NUDCD1, TBCE, DNTTIP2, COX19, NAA25, INTS6, RPS2, SRPRA, CD2BP2, MRPL28, TP53RK, CLPB, CWF19L2, SEPHS2, COX10, GEMIN4, SNRPD3, SDHC, TUBA1A, ARFRP1, MTCH2, NOL7, CRKL, VPS35, OGDH,
ATP6V1D, KANSL2, EWSR1, TSEN34, EXOC4, ZNHIT6, MED20, COG3, TAF1A, FNTA, COX17, POLG, EIF2B5, STRAP, ATP5MG, GGTLC2, DDX23, ACTR2, DSN1, ATP5MF, ORC3, DUS2, WDR33, NUBP2, RABIF,
ICE1, NKAPD1, ANKRD20A2P, DDX6, HTRA2, UBE2N, CHCHD1, ACTR10, ZBTB17, POTEG, OR4F4, DBF4, GMNN, CCNB1, PRPF3, SEC16A, PPRC1, CNOT9, COPS2, TELO2, SF3B6, AGAP6, DDX20, EXOC3, TPRKB,
IPO9, PDE12, SKIC2, CAP1, PNKP, H2BC14, COQ5, NDUFS5, USP8, ZNF253, METTL17, ATP5PO, CDK2, DHX36, NCAPH, ZNG1C, MIOS, MYH9, GJA3, DDX59, ZCCHC9, MIS12, CCNK, ZNF816-ZNF321P, AAAS,
AASDHPPT, NUP107, CHCHD3, AHCYL1, GTF2F2, TUBA1C, RPL36AL, ATG9A, EXOSC9, STARD7, GTF3C1, MCM3, PPIH, TGS1, MAU2, DCTN4, DDX28, MRPL23, THAP12, RBAK-RBAKDN, SATB2, SDHAF2, NOLC1, RPS7, NOC2L,
RNASEH2C, RPS21, PPARGC1B, KMT2A, CUL2, DIAPH1, LENG8, SUPT4H1, ANLN, TAF1D, ACLY, TEN1, AKIRIN2, ARGLU1, NSMCE2, RPS19BP1, GLMN, NSUN2, NUP98, EIF1, LCE1C, RARS1, YBX1, XPO5, RTF1,
TIMM22, FASTKD5, ATP6V1H, CENPA, VPS18, LSM6, MRM2, LINC03124, CTU1, NDUFA11, PTDSS1, GALP, ZNF236, MRPL19, GEMIN7, NF1, DOT1L, MRPL38, EIF3F, UFM1, MTG1, MIMS1, EEF1B2, NME6, TCOF1,
MICOS10, WTAP, EEFSEC, NAF1, MRPL30, DLST, SLC35B1, MRPL48, TRIT1, RAD17, UBA52, NBPF3, RPL30, GABPA, SGF29, LSM10, CNN2, TNPO1, DCTN2, COA5, IFITM2, GLE1, SEPSECS, TMED10, INTS13,
HAX1, CRIPT, TBL1XR1, KATNB1, MRPS26, PITRM1, MRM3, ADAT3, COX5B, VRK1, BRD8, NOTCH2NLA, HECTD1, TAF1B, PRRC2A, SPCS3, UQCC1, FECH, RNASEH2A, YY1, ZNF559, TOPBP1, NDUFAF8, RSRC2, USF2,
COA3, EXOSC1, ORC5, GPHRA, RPUSD3, FAM25G, SRSF6, CWC25, GPI, EED, MRPS18A, PRPF39, RPL22L1, LSM12, MRPL37, NUDCD3, CENPP, CSNK1A1, GART, TAF13, NFYB, EMC2, SLC25A10, EMC6, UROS,
ATP6V0D1, ATP5PF, TAF10, UQCC2, SMARCE1, YEATS2, LAMTOR4, RPL34, RPL29, CUL3, MRPS9, MRPS17, EXOC2, MTRF1L, SPTLC1, TRMT2A, PARN, E4F1, BCAR1, ELOC, MRPL3, H2AC12, SCO1, RANBP2, GTPBP10,
ZMYND8, TFB1M, NELFE, SNRNP48, GTF3C2, IDH3A, PDPK1, WDR25, CADM4, TRMT61A, TRAPPC2L, HAUS8, SEC62, UTP11, GTF2H3, TRMT1, GADD45GIP1, UNC45A, MED28, DCTN3, MRPS2, INO80, CEP152, MRPL17, BCAS2,
SEC63, MED18, SRRM2, CENPC, TMEM242, PGM3, ABT1, GCN1, ELOF1, IFT70A, GRSF1, PUS3, TUBB, INTS8, GSDMA, OGFOD1, UTP23, CENPH, PNISR, MRPS30, COX11, KCTD10, MED1, SAP130, NARS2,
SDAD1, WARS2, PSME1, ERCC3, CCT7, NDUFS1, NPEPPS, NAMPT, ANAPC10, PRDM10, INS, RPP38, DIDO1, MED24, NPIPA1, KRTAP5-7, PPP1CB, OR1E2, ADSS2, GATC, HAUS4, NUP35, TRMT10C, VPS33A, RGPD6,
DIMT1, HS6ST1, ZNF468, DDX19B, HMGB1, SREBF1, AGAP5, AURKAIP1, LRRC37B, CPNE7, SPATA31A6, PTBP1, NUMA1, NOPCHAP1, RINT1, DNAAF5, ZNF317, BET1, MRPS18C, RAD51C, RBM42, ERAL1, SPDYE2, MTRFR, TADA3,
GOLGA6L10, STIL, OSTC, SOX10, PARL, BIRC6, MZT1, MRPL51, RPL28, LRRC37A3, GTPBP8, ZFC3H1, GEMIN2, ZNHIT1, SLC39A10, TRMT6, SSB, ANAPC13, EXOC8, H2BC4, TUBGCP6, CDK11A, SMG7, NDUFB4, FAM32A,
CIRSR, BAP1, UTP6, ZNF676, COX4I1, UBE2G2, MTHFD1, DIS3, TAX1BP1, REV3L, MRPL1, 729574, SLC35G6, NDUFA2, OR11H1, CDC26, RRP9, TRNP1, DDX19A, NOS1AP, NUCB1, VPS51, FTSJ3, TTF2, NPM1,
CPOX, HMGCR, TPT1, NUP188, PPP1R12A, DPF2, MTERF4, RPL7L1, SLC3A2, PGP, TRA2B, TUBD1, MRPS31, PTAR1, USP37, SLC7A1, GTF2H2C, RUMY2, KNL1, PDCD5, PRPF18, ZFP69B, TOP1, FCHO2, H3C13,
CHMP1A, DNAJC19, KRT8, SLC35G3, FLII, REXO2, ACTG1, ZNF217, RICTOR, ALYREF, NUP37, CCDC12, GLRX5, NUP54, PRKRIP1, VPS72, OR7A17, WDR83OS, MRPL50, ZBTB35, DNAJA1, RNF40, UAP1, PDE4DIP, DDX52,
NDUFC2, CDC42, OR2T5, FH, SP2, USE1, RFFL, PEX6, MCRS1, MTERF3, MRPL47, TCERG1, TRIP6, OTOP1, DPH6, TEFM, DHX38, NDUFS2, MYADM, CENPL, POGZ, GSTT2B, UBE2D3, H3-3A, PPIA,
GOLGA8K, PGPEP1, PRAMEF17, RAC1, UBE2Z, AP2B1, PEX26, SUDS3, HSPE1-MOB4, PFDN4, PPY, MICOS13, RGP1, CXXC1, JHY, SLC20A1, GPR137, ASH2L, CLUH, FSAF1, TOMM70, FAM133B, ORC4, MIPEP, OR1J1,
OXA1L, SDC1, DDX39B, TERF1, CEP131, SMC5, MRPL40, INTS10, FRG1, TXNRD1, DHX30, ATRIP, NDUFAF3, ANKRD36, MRPS15, TNNT2, CCDC137, YAE1, NDUFA10, SPDYE1, MYO1H, LSM5, HSPA8, H2BC6, CEP85,
PNO1, TXN2, NUP153, ZNF407, NOL11, TAF12, TFG, ARGFX, COX6B1, PEX1, AMD1, SKP2, UQCRQ, MALSU1, TRUB2, PDCD7, PALB2, LIMS1, PHF12, NDUFB2, OR1D2, BNIP1, HAUS3, POLR1G, NEMF,
PISD, KIF14, LIN52, NDUFB8, FEN1, COG2, INO80B, PSPC1, PUS1, ING3, RBM18, PSTK, ATXN7L3, RAB7A, SRSF10, FRG2, IFNLR1, KANSL1, MEAF6, TUBB8, SPRR2G, BTAF1, ADNP, YME1L1, PRP4K,
OR5K2, ZNF254, EIF4B, ARID1A, RBX1, LEMD2, NCKAP1, DSCR4, ZW10, HNRNPR, CENPE, H2BC15, TRIM49C, GUCA2A, ETFB, KCNJ4, GOLGA6A, GFM2, CPAP, BICDL2, ATXN10, TAF6L, RPP25L, SCO2, MED23,
SLC4A7, MEX3A, RNF14, RBIS, UBR5, GOLGA8R, ILK, CENPS, MRPL22, TMEM184A, GTF3C3, MKRN1, APC, ANKRD11, MCAT, LAMTOR1, DLG1, ANKRD40, UBA5, CTAGE9, DNMT1, SGPP1, SERBP1, MRPL44, TRNAU1AP,
WDR89, ZBTB7A, NGDN, DPY30, CACNB3, PSMD8, YWHAZ, CMKLR1, GON4L, FGF10, FXN, ORC1, GOLGA6L6, NUP50, TUBE1, PTK2, GOLGA6L1, CDH5, SLX9, PRR5-ARHGAP8, PDSS2, VPS37C, COG8, NSL1, WDR59,
UGP2, SMARCA5, EDC4, OST4, COQ7, LAMTOR2, TUFM, RPL17-C18orf32, ZNF622, MRPL52, AMBRA1, DNAJB6, NASP, NPIPB5, RHOT2, C1D, DPH1, HAMP, NDUFS3, TCEA1, TUBA3D, PPP1CC, PTTG1, CFD, PSD4,
DHFR2, PPP4R2, CDIN1, H2AC13, PGLS, MED19, ZNF442, TMED8, SARNP, CFAP97, STAT5A, CCP110, USP7, COG1, CRACD, H3C1, YAP1, TMEM41B, HUS1, USP10, DYRK1A, H2AC20, EPN3, H2BC3, HNRNPF,
MOG, CHMP7, TPP2, SMG8, ALKBH1, OR2T3, ITGB5, NBEAL1, WAC, OR7A10, DROSHA, DCTN1, SPRING1, FNBP4, GFPT1, KDM4A, RNF168, CLSPN, KRT10, IBA57, ENY2, MXRA7, CYFIP1, TOR2A, ATP5PD,
NDUFB5, POP4, HNRNPCL1, SNRPB2, PCYT2, H2AX, MED27, CRIPTO, NDUFS8, RAD50, CDCA3, METAP1, ARMC6, TMT1A, H2AC4, OR2M3, PPP2R3C, CCDC78, KRT6A, ARPC3, RBFA, NDUFAF7, PLEKHN1, RREB1, HOXA11,
ARPC4, NFRKB, TM7SF2, HMGN2, RGS3, REV1, RAB11A, SCAF1, EIF5AL1, WDR54, NDUFA8, TRIM40, TIPRL, CWC27, EEF2KMT, TCF7L2, DCLRE1B, ABCG1, COX16, KRTAP21-1, LTB4R2, HLA-C, MIGA2, PPAN-P2RY11, SHLD1,
ACTR5, DPPA2, STON1-GTF2A1L, HCRTR1, CHTF8, ZC3H3, UQCR10, COX18, ZFP90, ACOX1, ZNF506, HK2, KHSRP, CCNC, TBC1D3B, KRTAP4-7, SERF2, CLDN9, JMJD6, ELOVL1, TUBB3, FASN, PAGR1, PC, CWF19L1,
INTS12, SMARCA4, TEX2, CEP135, HOXD13, GAR1, ZNF284, PTMA, COXFA4, UBE2Q2P16, BTBD9, DPY19L2, ATP5F1A, RPL13A, NUFIP1, GOLGA6D, CREBBP, SIGLEC14, MATR3, BRPF1, NOTO, ELOA3BP, NDUFB7, EHBP1L1, BHMT2,
ADRM1, THOC6, CDRT15P3, MST1, DPH5, WBP1L, RHOQ, CBLL1, RPL41, CR1L, TUBA1B, MED29, DDA1, MTRNR2L8, LIG3, CDC42SE1, ATAD3B, RBM4, NOA1, NDUFB10, SLC7A8, VPS29, CHLSN, POU5F1B, CDV3,
KMT2B, ZFR, UCHL5, UPF3A, OR4A47, GOLGA8N, OSBPL9, TMEM127, BEND3, PCDH1, VPS39, LST1, GTF2H2, FERMT1, NDUFA9, PDCD6, STIMATE-MUSTN1, CIT, PROCA1, OR6C6, TNS3, ACD, ERVW-1, GNG13, SET,
TBP, HSP90B1, H2BC10, GYS1, TTC14, ELAVL1, PF4, VPS37A, RRP36, COG4, CCDC9, PCM1, ZNF133, GTF2F1, H2BC7, TTF1, NPIPA5, ST6GALNAC4, NUMBL, ARID2, MINDY2, PRKRA, NUP58, SLC25A22, ITGB7,
ENSA, MRRF, SUPT20H, OR10C1, NDUFB3, ARRB1, ACOT12, LYPD2, PRODH, CYB5B, WDR1, WDR48, CEP68, UBXN4, CHCHD2, KEAP1, PSTPIP1
